Benzyl Acetate-1868 mg/kg in CMC-Rat-Kidney-5d
Rattus norvegicus, Enrichr library DrugMatrix

Set type: genes differentially expressed in rat or human cells and tissues after a compound
Resource: https://ntp.niehs.nih.gov/drugmatrix/

Up-regulated or higher (326):
Snx5, Hadh, Cryab, Arf4, Tnfsf12, Chst10, Nr0b2, Slc27a2, Ldha, Pmvk, Vnn1, Fgl2, Rab5if, Rpl39, Ssr2, Pdk2, Mat2b, Gpx3, Arl6ip5, Eps8l2, Manf, Ndrg1, Rps3a, Acsm2, C1qb,
Hmox1, Psma4, Rps20, Arhgap8, Slc22a5, Cisd1, Ptgds, Card19, Nipsnap1, Rps19, Ehhadh, Rpp14, Id3, Slc7a9, Popdc2, Gstm1, Mrps12, Atp6v1c1, Cd74, Gsta2, Ppcs, Lyz2, Slc4a4, Eci3, Pigr,
Serpina3n, Acox1, Rps5, Npm1, Retsat, Sar1b, Rnf181, Decr1, Tagln, Ankrd37, Elovl1, Arf5, Abtb2, Etf1, Sert1, Ezr, Rps17, Mgp, Psma6, Banf1, Rarres2, Slc38a3, RT1-DMb, Lamp2, Calml4,
Ak4, Rhoc, Ppfia4, Tnfrsf12a, Cideb, Tpt1, Klf6, Pdzk1ip1, Hspa8, Tsc22d3, Ppdpf, Adh1c, Rpl23, Tmem176a, Mrps18b, Dusp2, Uap1l1, Snx2, Csnk1d, Cyb5a, Fhl1, Ctsd, Top1, Tpm2, Eps8,
Cyp2e1, Got2, Crb3, Stat3, Adtrp, Glul, Scoc, Ccng1, Bzw1, Wdfy1, Ca2, Dnaja2, G6pc1, Hspa5, Pyroxd2, Gramd1b, RGD1561181, Agxt2, Mif, Emc3, Ivns1abp, Larp4b, Ldhal1, Sc5d, Atf3,
Prxl2b, Slc37a4, Cnn3, Hmga2, Zfp354a, Pex11a, Glod5, Ing4, Rin2, Copg1, Nr1d2, Ccn2, Gpx2, Slc22a12, Aadat, Aldh6a1, Unc5a, Bag3, Hprt1, Gldc, Cubn, Uso1, Txn1, Tmt1a, Slc7a7,
Ctsl, Ube2b, Ldhb, Folr1, Rrp7a, Pgap6, Suclg1, Rpl10, Tst, Fth1, Olfml1, Rps8, Npc2, Phb2, Cmbl, Apcs, Tsc22d4, Kcna2, Rnf5, Eif4a1, Dsp, Slc25a33, Tacr1, Thnsl2, Spp1,
Plekhb2, Slc2a2, Epcam, Hoga1, Tomm20, Cyp4a8, Nat8f3, Ndufb5, Fuca1, Psmd4, Pabir1, Lyplal1, Gda, Fkbp5, Kgd4, Sec11a, Anxa1, Hacl1, Mrpl16, F3, Cpq, Prodh2, Acaa1b, Rpl10a, Tes,
Gamt, Ntmt1, Slc13a2, Atp6v0e2, Vmp1, Ephx1, Spsb1, RT1-Da, Cryz, Ppp1ca, Herpud1, Mrps35, Mpst, Ndel1, Myh9, Pecr, G6pd, Slc25a10, Nlgn2, Cnot8, Rps10, LOC685548, Etfb, Id1, Chd1l,
Tagln2, Clu, Arrdc1, Ndfip1, Mgst1, Khk, Ugdh, Usp2, Hnrnpa1, Psma1, UGT1A6, Slc3a2, Nedd4l, Rpl29, Nme4, Cstb, Dmgdh, Selenoh, Selenbp1, Dnajb9, Canx, Gpha2, Pck1, Lcn2, Wfdc2,
Gstp1, Rad23b, Eef1b2, Rpl32, Apoe, Oxa1l, Gdi2, Tmbim6, Rai14, Tubb4b, Tns1, Rbbp7, Fam76a, Lgals3, Eef1g, Minpp1, Rhoa, Hpn, Sult1c2a, Tbca, Plaa, Eif3g, Palm2akap2, Rpsa, Srxn1,
Pgrmc1, Litaf, Tmem205, Ndufb11, Tpm4, Pxmp4, Arid2, Acta2, Zbtb7a, Ddx6, Oser1, Kti12, Plac8, Gclc, Mrpl9, Cib1, Crat, Ctsf, Cd63, Clcn1, Cldn3, Tmem150a, Mmp11, Msrb1, Serf2,
Bsg, Anp32a, Fam107b, Galm, Rpl12, Ctsc, Prdx1, Cldn7, Pdia4, Cxcl11, Araf, Agtrap, Tmed10, Gpnmb, Mpp1, Dab2ip, Slc25a25, Taldo1, Cipc, Lhpp, Ren, Sars1, Stradb, Sertad1, Gadd45a,
Acadl

Down-regulated or lower (274):
Slc19a1, Iah1, Irf2bpl, Atp5mc3, Kank1, Bola1, Jtb, Sptlc1, Slc29a3, Tgm2, Tln1, Lactb2, Tff3, Bpnt1, Atrnl1, Cdo1, Col4a5, Spp2, Bri3, Tmem50b, Ankib1, Rida, Rnpep, Bkgd, Arl2bp,
Klhdc8a, Psmd11, Urod, Ptcd3, Ccdc126, Sparc, Txndc15, Abhd14a, Umod, Slc45a3, Bckdhb, Ankrd10, Mrps23, Tspan3, Tmem51, Rab17, Use1, Dao, Psph, Tmem204, Sumo3, Gfm1, Gng13, Tpcn1, Pnrc1,
H1f0, Cox5a, Akr7a3, Ndufb10, Atp6ap2, Prdx2, Ip6k1, Psmd2, Nek7, Scnm1, Ppp1r1b, Hmgn3, Rpl6, Hipk1, Cycs, Zdhhc16, Man2c1, Slc22a1, Fbh1, Psmb3, Lrp2, Calm2, Cx3cl1, Mrfap1, Ddc,
Cfl1, Plpp3, Calm3, Acadm, Nedd8, Mtmr10, Selenof, Smpd1, Acy1, Samm50, Dus1l, Nomo1, Akt1, Slc38a2, Selenop, Uck1, Aifm1, Gpm6a, Igfbp5, Mpc1, Gclm, Ndufb8, Pccb, Pnp, Grem1,
Fabp4, LOC100910973, Rps15, Tmlhe, Tbc1d14, Rps11, Mccc1, Txnip, Defb1, Egf, Slco1a1, Cops6, Ephx2, Slc16a1, Snn, Cltrn, Psat1, Ibsp, Cbx6, Hnrnpm, Ppp1r1a, Anpep, Atp5po, Eif4g2, Hspa4,
LOC690109, Mtarc2, Nudt7, Tgoln2, Egln1, Srrm2, Snw1, Aspg, Nrep, Psme1, Ucp1, Pklr, Ehd1, Col4a1, Cxcl12, Slc22a2, LOC103690178, Spon1, Mrpl28, Itm2c, Ipmk, Hao2, Sptbn1, Irf7, Sostdc1,
Dpp4, Inmt, Pcsk6, Pdia3, Cog2, Hsd11b2, Furin, Fbp1, Tceal9, St3gal6, Crtap, Camk2n1, Tmem14c, Tmem50a, Lrpap1, Marchf6, Tmpo, Ap2m1, Fbln5, Atp1b1, Ubl3, Espn, Dnpep, Swi5, Nudt4,
Tbce, Pmpca, Cggbp1, Aspa, Septin4, Copa, Gsta3, Cox7b, Slc6a12, Nnt, Amfr, HIST1H4B, Smndc1, Sdhd, Ctsh, Pts, Stmp1, Osgin1, Fxyd2, Serp1, Ahcy, Bmal1, Slc3a1, Atp5mc1, Igsf11,
Map4k3, Calb1, Esd, Eef2, Dhrs11, Nr2f2, Dcxr, Stk10, Stt3b, Sub1, Cpt1b, Prph, Haao, RGD1564906, Gbe1, C13h1orf116, Vdac2, Bnip3l, Ppfibp1, Bckdk, Ankrd13c, Thap4, Slc25a3, Cidea, Slc7a12,
Nid2, Cbs, Dhrs3, Sh3tc2, Acss2, Gatm, Isyna1, Wdr13, Nlrp6, Zfp36l1, Ddit4l, Fam91a1, Vdac3, Rap1gap, Copz1, Akr1a1, Tmed7, Comt, Gc, Tcp1, Atp5f1a, Agrn, Dusp7, Slc25a30, Ctbp1,
Nit2, Pitpnb, Enpep, Cndp1, C1qbp, Clpx, Churc1, Plcg1, Pcca, Rab29, Park7, Pah, Igfbp3, Sfrp2, Xpo7, Cxxc5, Slc39a8, Marcks, Dio1, Podxl, Ndufv2, Gucy1b2, Hnmt, Klc1
